Organism: Homo sapiens
Source: Enrichr library LINCS L1000 Chem Pert
Set type: genes differentially expressed after treatment with a drug or compound
Resource: https://clue.io/

Up-regulated or higher (61):
- ABCA1 (ATP binding cassette subfamily A member 1)
- ACKR1 (atypical chemokine receptor 1 (Duffy blood group))
- AFF1 (ALF transcription elongation factor 1)
- AHNAK (AHNAK nucleoprotein)
- AHNAK2 (AHNAK nucleoprotein 2)
- APOE (apolipoprotein E)
- BHLHE41 (basic helix-loop-helix family member e41)
- C6orf62 (chromosome 6 open reading frame 62)
- CD36 (CD36 molecule (CD36 blood group))
- CDKN1B (cyclin dependent kinase inhibitor 1B)
- CENPE (centromere protein E)
- CKB (creatine kinase B)
- COXFA4L2 (cytochrome c oxidase hypoxia associated subunit FA4L2)
- CRYAB (crystallin alpha B)
- DEPP1 (DEPP autophagy regulator 1)
- DMD (dystrophin)
- ENO2 (enolase 2)
- ENPP2 (ectonucleotide pyrophosphatase/phosphodiesterase 2)
- ERAP2 (endoplasmic reticulum aminopeptidase 2)
- FOLR1 (folate receptor alpha)
- FOXO3 (forkhead box O3)
- GARRE1 (granule associated Rac and RHOG effector 1)
- GPER1 (G protein-coupled estrogen receptor 1)
- GPNMB (glycoprotein nmb)
- GRB7 (growth factor receptor bound protein 7)
- H1-2 (H1.2 linker histone, cluster member)
- H2AC6 (H2A clustered histone 6)
- H2AC8 (H2A clustered histone 8)
- H2BC4 (H2B clustered histone 4)
- H2BC5 (H2B clustered histone 5)
- H2BC8 (H2B clustered histone 8)
- H3C10 (H3 clustered histone 10)
- HLA-DQA1 (major histocompatibility complex, class II, DQ alpha 1)
- HMGB2 (high mobility group box 2)
- HSPA2 (heat shock protein family A (Hsp70) member 2)
- HSPB8 (heat shock protein family B (small) member 8)
- KDM5A (lysine demethylase 5A)
- KLK6 (kallikrein related peptidase 6)
- LYZ (lysozyme)
- MGLL (monoglyceride lipase)
- NEAT1 (nuclear paraspeckle assembly transcript 1)
- NEFL (neurofilament light chain)
- NFKBIA (NFKB inhibitor alpha)
- OPN3 (opsin 3)
- PDPK1 (3-phosphoinositide dependent protein kinase 1)
- PEG3 (paternally expressed 3)
- PTGDS (prostaglandin D2 synthase)
- RALBP1 (ralA binding protein 1)
- RELN (reelin)
- RGS5 (regulator of G protein signaling 5)
- RUFY3 (RUN and FYVE domain containing 3)
- SLC16A4 (solute carrier family 16 member 4)
- SNX10 (sorting nexin 10)
- SYNM (synemin)
- TAX1BP1 (Tax1 binding protein 1)
- TFDP2 (transcription factor Dp-2)
- TOP2A (DNA topoisomerase II alpha)
- TSC22D1 (TSC22 domain family member 1)
- TSC22D3 (TSC22 domain family member 3)
- TTC39A (tetratricopeptide repeat domain 39A)
- TXNIP (thioredoxin interacting protein)

Down-regulated or lower (22):
CD9, COL15A1, CDC25A, RRS1, AKR1C2, NELL2, SCAND1, IGL, FOS, CCND1, CCND2, COL1A1, CEACAM6, COG2, FSTL1, HTRA1, CCN1, YTHDF1, AKR1C1, PRDX2, SFN, IDI1

Gene list: LJP005 SKBR3 3H-torin-2-0.12
